# AFG3L2

Organism: Homo sapiens
Source: Harmonizome dataset CM4AI KOLF21J CRISPRi Gene Perturbation Atlas
Set type: gene perturbation
Association: gene-gene perturbation associations by differential expression of gene A following perturbation of gene B
Measurement: gene expression by RNA-seq

AFG3-like AAA ATPase 2. This gene encodes a protein localized in mitochondria and closely related to paraplegin. The paraplegin gene is responsible for an autosomal recessive form of hereditary spastic paraplegia. This gene is a candidate gene for other hereditary spastic paraplegias or neurodegenerative disorders. [provided by RefSeq, Jul 2008] (NCBI Entrez Gene Database, 10939)

Increased expression (343):
ELF4, TMEM234, TMEM151A, TCHH, SERF1A, ZNF841, UTS2R, GREM2, MLANA, APOBEC2, TBX10, PLCL1, CACNA1I, ANGPTL3, DEGS2, FCRL5, ARHGAP9, CARD6, CCDC13, SLA2, STKLD1, GABRD, RXFP1, CDK11B, PCDHGA10,
ABTB1, PRSS53, GABRB2, C4orf51, SVEP1, CDH18, PTPRB, CPNE5, GABRR3, UBXN10, ARSA, ALDH8A1, PLXNA4, IDUA, BTBD17, ODAD1, SPATA16, RAMP1, PRODH, GUCY2D, ACSS1, GBA1, LINGO3, IGSF10, MYLK4,
TRHR, IRX3, PTGES3L, MYO7A, INHBA, NCCRP1, NIPSNAP3B, B3GNT8, B3GALT4, RYR3, RLN3, TRDN, OR1I1, MPEG1, RFX6, NECAB2, NPPC, NELL2, HIPK4, ADAT3, CX3CR1, TMEM176A, DNASE1L2, CCDC146, IL17RE,
BRINP2, C11orf87, SLC15A5, DRICH1, SERF1B, MEI1, MUSK, FAM86B2, TRIM73, NME9, CXCL1, CRB1, UGT1A8, ATXN7L2, PKP3, ASPA, RIMBP2, GSG1, TRPC4, OXTR, SGPP2, VSTM2L, TRIM72, ENPP2, LRTM3,
RAG2, CAPN3, CYP21A2, ALX4, DNAAF1, KRT80, FMO2, CYP2C8, MYZAP, ADRB1, PROC, XKR3, XKRX, LY6H, CD70, MT3, TMOD4, GIPC3, ANKRD42-DT, LINC02762, IFT70B, H2BK1, TEX54, LOC124904411, H4C15,
FYB2, MINDY4B, LHFPL7, STPG4, CIROP, HJV, CLXN, VSIR, UBE2QL1, SHC4, ARL5C, PCDHA8, ACOT4, ATP13A4, RS1, PPP1R15A, TAS2R30, SCARA5, P2RY2, WEE2, SRL, CFHR3, TPBGL, SIX1, TMPRSS11F,
SNX29, ZBTB16, EDAR, MPPED1, PP2D1, ALG10B, AASDHPPT, CACNG2, KCNT1, LEF1, ADGRG1, TLR7, SCRT2, HLA-DRA, CYP3A4, OR51B5, FCGR2B, TSGA10IP, CST11, ATOH1, FOXP2, S100Z, PKHD1L1, MEPE, METRN,
TMEM61, F2RL2, NPFFR1, SLC47A2, FRAT1, CD5L, SPATA12, CYS1, COX6A2, C11orf91, ADAM18, POF1B, TMCC2, EBF4, FNDC1, MYF6, LIF, DNAJB13, TCEA3, ZNF703, RGS11, NLRC3, LCNL1, AMIGO1, NKAIN2,
FIBIN, ENTPD3, PRPH, SPATA9, MAP6, SLCO2B1, ZC3H12D, PLD6, CNBP, CTSO, ATP10B, C1orf105, HIGD2B, NCR3, LGALS14, KLK4, KLK5, KLK13, C11orf42, PCDHGA2, BAHCC1, MCCD1, NAT2, IFITM5, TSPAN16,
RRH, ADAP1, ADAP2, EMILIN1, RAB40AL, KLK15, CD27, F13A1, PHF3, DCST2, ICAM4, NLRP9, OR52N4, KIF19, RP1, DNAH6, GPRC5D, RIIAD1, ANXA1, MSANTD1, NFE2, GRM6, GPR78, ACOT12, ART1,
CHD5, PODNL1, ITIH6, SPAG6, SPAG8, CLCF1, UPK1A, TLDC2, BTBD18, PRSS21, ACAN, TMEM255A, NPM2, AMER2, SLC7A7, MAEL, PTGDR, SLC17A6, BATF2, FAM47E, ACSM1, ZMYND10, MFSD6L, VAX2, ACTR3C,
TMEM86B, BTG4, RERGL, CD8B, GH2, MST1, SLC51B, GOLGA8M, TCP11L2, CCDC194, OR2F1, SMIM29, FKBP3, EIF4EBP2, SPMIP4, NGF, ZSCAN22, REDIC1, TMEM190, CCKBR, SHISA4, KHNYN, AP1S1, COPS4, BCL2L10,
CADM3, URM1, RPL37, SH2B1, PIBF1, NFKBIA, PTCHD4, GOLGA5, ZFYVE28, IGSF1, CABIN1, ZNF692, USP8, TMCO4, RIMKLB, FAIM, CPT1C, RHOT1, POFUT3, ARID3B, CCDC59, CADPS, MMP15, BOD1, SPARC,
SLC35F2, RAB33B, NUP188, SGSM1, AKIRIN1, CENPK, PARD3, JUP, HNRNPA1, MINDY2, SCD, ULK1, ACTN3, DAB1, FAXC, NXPE3, VAMP5, SATB2

Decreased expression (192):
CHST3, DENND3, FGFRL1, DUSP3, ATOSB, DCUN1D3, OTOGL, TIGD1, H2AC7, REXO1, PLXNA1, SHD, CATSPERD, PDCL2, CRIP1, RPL11, FAM174A, TUBB2A, NYNRIN, GABPA, STK31, PNPLA6, SCML1, ARL10, PTGDS,
SPINK13, ZNF774, IL17D, NRG4, STK32A, OR2A5, IL23A, FES, LMO2, CD86, CLPSL1, SLC22A4, SRSF2, NRG2, VSIG1, H2AC16, SHROOM1, TMEFF2, LINS1, FAM151A, WASHC1, ZNF660, IQUB, CCDC178, CD52,
UBP1, MAMSTR, DFFB, SLC38A5, CALB2, CNGB3, SHOX2, GNL2, TBC1D14, NFRKB, RPL8, CFAP68, SERINC1, GALR1, EXOC2, PAPLN, ARHGAP33, SPON1, AURKB, HLA-DPB1, PSMA6, ZFP36L2, HELLS, ATP11A, PDZD8,
SLC18B1, CENPC, RPS13, NUP42, PWP1, MRPL23, THAP1, MTPAP, NFYA, RRAGC, AHSA1, UQCC6, ACBD4, HNRNPM, RPS3A, METTL26, WRAP73, ZRANB2, TBCD, MAK, TGFBR3L, TAF1C, SLC27A3, TFR2, PMS1,
TUBA1C, TCEA1, BSG, BRI3, SRRT, CPEB1, GDI1, THOP1, PRMT7, MRAP2, BMS1, ANKRD10, FLII, ZBED1, ZNF174, FDX1, MRPL54, TUBG1, NEFH, FLVCR2, BUB3, UBE2M, YEATS2, ZNF44, NUP210L,
RTL4, TTC5, CDH24, SLC22A15, COMMD3, FBXO15, PPP1R42, ZFP28, CTF1, GPR18, SEMA3F, HLA-DQB1, SEC14L5, BRF1, ARHGAP26, ANO1, KCNN1, UTP18, NUDT8, SSB, PRR16, CCAR2, POLR3C, ENO1, GSDMB,
PDE2A, CSF1, SPATA2L, TRIM58, CHMP4A, DHFR2, TAFA1, GRIK1, ARHGAP40, DPH3, PROS1, ZC3H12A, SLC67A1, TMEM191C, TOMM40L, NCMAP, FGF20, GPD1L, TNFRSF10C, MT1M, TNFRSF18, SRRM5, NGFR, OR2A12, TPK1,
PLEKHH1, CSK, RUNX1T1, TMEM114, MBOAT1, SDF2L1, PSME1, TMEM175, MARCHF9, MPZ, SLC24A1, CBX4, STT3B, KEAP1, PALD1, LRRC2, RPLP1
